chlorphenesin
Homo sapiens, DSigDB

Evidence: expression signature from Connectivity Map microarrays

Down in HL60 cells (1):
- EIF1AX (eukaryotic translation initiation factor 1A X-linked)
